BRD-K70511574_sunitinib_PC3_24_h_1.11_um
Homo sapiens, Harmonizome dataset LINCS L1000 CMAP Signatures of Differentially Expressed Genes for Small Molecules

Set type: small molecule perturbation
Association: gene-small molecule associations by differential expression of gene following small molecule perturbation
Measurement: gene expression by L1000 assay

Increased expression (62):
- ADAM10 (ADAM metallopeptidase domain 10)
- QKI (QKI, KH domain containing RNA binding)
- CHIC2 (cysteine rich hydrophobic domain 2)
- IL6ST (interleukin 6 cytokine family signal transducer)
- HACD1 (3-hydroxyacyl-CoA dehydratase 1)
- FOLR1 (folate receptor alpha)
- DLC1 (DLC1 Rho GTPase activating protein)
- NNMT (nicotinamide N-methyltransferase)
- DNAJB6 (DnaJ heat shock protein family (Hsp40) member B6)
- CXCL2 (C-X-C motif chemokine ligand 2)
- MAGEA6 (MAGE family member A6)
- RPS26 (ribosomal protein S26)
- AURKA (aurora kinase A)
- PDLIM5 (PDZ and LIM domain 5)
- HOMER1 (homer scaffold protein 1)
- PAWR (pro-apoptotic WT1 regulator)
- RELB (RELB proto-oncogene, NF-kB subunit)
- CRYAB (crystallin alpha B)
- H2BC12 (H2B clustered histone 12)
- CXCL8 (C-X-C motif chemokine ligand 8)
- MT1H (metallothionein 1H)
- DKK1 (dickkopf Wnt signaling pathway inhibitor 1)
- GPM6B (glycoprotein M6B)
- BAG2 (BAG cochaperone 2)
- TENT5A (terminal nucleotidyltransferase 5A)
- POSTN (periostin)
- TM4SF1 (transmembrane 4 L six family member 1)
- UBE2S (ubiquitin conjugating enzyme E2 S)
- LAPTM4B (lysosomal protein transmembrane 4 beta)
- SPINT2 (serine peptidase inhibitor, Kunitz type 2)
- PLK1 (polo like kinase 1)
- IRS2 (insulin receptor substrate 2)
- TBL1X (transducin beta like 1 X-linked)
- SOCS2 (suppressor of cytokine signaling 2)
- NUP98 (nucleoporin 98 and 96 precursor)
- H2BC8 (H2B clustered histone 8)
- PLK2 (polo like kinase 2)
- CXCL13 (C-X-C motif chemokine ligand 13)
- GAS6 (growth arrest specific 6)
- MFAP3L (microfibril associated protein 3 like)
- SERPINE1 (serpin family E member 1)
- NEDD9 (neural precursor cell expressed, developmentally down-regulated 9)
- COBL (cordon-bleu WH2 repeat protein)
- MICAL2 (microtubule associated monooxygenase, calponin and LIM domain containing 2)
- THBS1 (thrombospondin 1)
- NTS (neurotensin)
- PPM1H (protein phosphatase, Mg2+/Mn2+ dependent 1H)
- RAB15 (RAB15, member RAS oncogene family)
- NR4A2 (nuclear receptor subfamily 4 group A member 2)
- P3H2 (prolyl 3-hydroxylase 2)
- ID1 (inhibitor of DNA binding 1)
- ARHGEF12 (Rho guanine nucleotide exchange factor 12)
- KCTD5 (potassium channel tetramerization domain containing 5)
- TYRP1 (tyrosinase related protein 1)
- SERPINB9 (serpin family B member 9)
- HDGFL3 (HDGF like 3)
- NR3C1 (nuclear receptor subfamily 3 group C member 1)
- 1060P11.3
- RFTN1 (raftlin, lipid raft linker 1)
- DAPK1 (death associated protein kinase 1)
- EIF2S3 (eukaryotic translation initiation factor 2 subunit gamma)
- NR4A3 (nuclear receptor subfamily 4 group A member 3)

Decreased expression (98):
UBE2C, ASPH, ALDOB, LGALS3, GOLGA8B, ZNF395, CRIP1, AKR7A2, LGALS4, CASP7, NIT1, ANXA1, AKR1C3, GOLT1B, TOMM70, PPP1R3C, SSPN, TMEM176B, GCLC, S100A9, S100A8, XIST, TMEM45A, LINC00342, RAD51AP1,
NBPF10, RECQL, NIBAN1, CD58, SLC25A36, CCNE2, PLA2G4A, DPT, KRT13, IGFBP2, MOXD1, CXCL14, CD164, TM9SF3, S100A10, KRT15, AZGP1, FGFR1, AKR1C2, SCGB2A2, B4GALT5, ANKRD36B, NUCKS1, CFB, SHOX2,
AKR1C1, TPD52, WNT5A, CRABP2, CREB1, SELENOP, CRYBG1, TSPAN8, UBE2A, DTL, PCBP2, TSPAN6, GSTT1, RPL10, CAMK2N1, SOX11, H4C3, ADM, STEAP1, CDK1, DHRS9, AKR1B10, RRM2, UCP2, TMEM14A,
TOP2A, TCN1, TMEM176A, ETV1, MARCHF6, RNASE4, SRSF7, RSRP1, TRIB1, SHB, MFAP2, AKR1A1, REEP1, PLAAT4, DPP4, COL3A1, MAPT, FIS1, GALNT6, WWTR1, CSTA, TOPBP1, CD9
